Organism: Homo sapiens
Source: Enrichr library LINCS L1000 Chem Pert Consensus Sigs
Set type: genes differentially expressed after treatment with a drug or compound
Resource: https://maayanlab.cloud/sigcom-lincs/#/Download

Up-regulated or higher (245):
CBS, STK39, GPX7, CHEK1, DAXX, FAIM, PKP1, CDC37L1, MAPKAPK5, RBP4, CDKN2A, RAPGEF5, NDRG2, CNN3, STAP2, PDE4B, PBLD, KRT19, MTMR2, CA2, SORBS2, PRRG1, ZNF165, NPTX2, ASNS,
EGR3, STOML2, WASF1, PPP1R13B, RAB13, SMARCA2, UNC13B, PAX5, TSPO, CDKN2C, HIPK3, RPS6KA2, USP13, KCNJ2, MEF2C, AGTR1, CYFIP1, IL1RN, RNASE1, LMO4, HTATIP2, PRKD3, KLF4, MDK, NPY1R,
RRAS2, SOX11, PRODH, MNDA, RNF130, NINJ2, SEH1L, DNAJA1, MLF1, IRAK3, CADPS2, MALL, NFIB, EMP1, GABRP, UAP1, TLR4, PROM1, TMEM45A, RNF144A, CIAO3, ADIRF, KRT5, OAS2, FAR2,
HIGD1A, PPP1R15A, PADI2, CEACAM1, OLFM1, EZR, S100A10, HAT1, ALDH1A3, UCHL1, CRIP1, SCGB2A2, PRSS3, KRT17, MEX3C, S100A8, TRPM4, BAMBI, COMP, CD200, NRGN, PLAAT3, VAMP8, S100A9, ATXN10,
FOXO1, ACOT7, ACKR3, GMDS, KCNS3, LRRC15, EIF5, PSD3, SAMHD1, AKR7A2, GLUD2, PEBP1, ANXA5, ALB, PCOLCE2, RHOB, RCAN1, CCL4, PDE10A, CLTA, EGR2, CRABP1, TM4SF4, SLC1A1, LMO2,
GNG11, GALNT1, CD93, PER2, EIF3F, TBC1D15, KRT15, ASPH, WASHC4, OXA1L, RAMP1, ABHD6, PSMB5, ASPN, ODC1, FKBP11, CLEC11A, EML4, ADGRL4, SOX9, INSR, IRS2, FEZ2, SLC35G2, PRMT5,
SRP54, RPS26, CRIP2, MMRN1, ITM2A, HSPA1A, DEFB1, KIF20A, PCCB, KLF2, TM4SF1, GPM6B, DCXR, LAP3, CHEK2, SLC16A1, INPP5F, ASAP2, HSPH1, FGFR2, GOLM1, PDCD4, PI3, PTX3, MEF2A,
AGT, ADO, PPP1R16B, ZNF423, PCSK6, CAPRIN1, PLEKHM1, CARMIL1, NUDT21, RNF138, BTK, VTCN1, ME2, ATF3, F13A1, STC2, NPM3, SLC25A13, ATP1A1, XRCC6, ERAP1, CYP26B1, RPIA, FKBP5, COX7A1,
NAP1L3, ATP5MC2, NT5E, PSMC3, DDAH1, PTGES3, PENK, DUSP2, BANK1, FEZ1, DHRS9, HERPUD1, ERG, MYO1B, RPRD1A, APOBEC3B, CGRRF1, NRN1, ZNF532, LYVE1, FCGRT, IFI30, ADRA2A, LOX, TGFBR2,
TERF2, FST, RRM2, BAG1, CDCP1, PRKCH, IL32, MRPL11, DAD1, HAUS4, TSC22D1, TNFAIP6, MELK, G0S2, LPL, TPK1, TF, GPRC5B, SLC25A14, CAST

Down-regulated or lower (246):
ABCC10, ABCC5, ABHD11, ACADVL, ACTC1, ACTG2, ADA, ADM, AGR2, AHNAK2, AKR1C3, ALCAM, ALOX15B, AMIGO2, AR, ARID1A, ATP2B4, ATP6V1D, BCAM, BLVRB, BMP4, BMP7, BSG, C1QA, C2CD2,
C7, CAPG, CAPRIN2, CASP10, CAVIN1, CCN1, CCNG2, CCR2, CD38, CD44, CD46, CDCA4, CERS6, CHGB, CHIT1, CHL1, CHST12, CISH, CLCA2, CNN1, COL4A5, COL4A6, COLEC12, CREB3L2, CRYBG1,
CST1, CTSB, CTSC, CTSD, CTSK, CXCL2, CYB561D2, DES, DHRS2, DIPK1A, DSE, E2F2, EIF1AY, EIF2AK1, EIF5A, EMID1, EMP3, EPHB3, EPN2, EXOC7, EXPH5, EXT1, F3, FBN2, FBP1,
FBXL12, FKBP14, FN1, FOXF1, FOXF2, FSTL1, FXYD5, GADD45B, GLIPR1, GM2A, GPER1, GPNMB, GPX2, GPX3, GREM1, HBD, HEBP1, HMG20B, HMGCS1, HOXB2, HOXB6, IGFBP2, IKBKE, IL1R1, IL20RA,
IPO13, ISL1, ITGA4, ITGA8, ITM2C, KANK2, KAT2A, KAT2B, KCNQ1, KDELR1, KDM3A, KDM5D, KLK11, KYNU, LAMB1, LCN2, LCP1, LEF1, LGALS3BP, LGR5, LIPG, LMOD1, LPAR2, LPXN, LSS,
MACF1, MAGEA1, MAGEA12, MAGEA3, MAGEA4, MAGEA6, MAP7, MATN2, MBOAT7, MBP, MEIS2, MGAT1, MGLL, MICALL2, MLPH, MME, MPPED2, MRPS2, MSMB, MSRB2, MYOF, MZB1, NME4, NOTCH2, NOTCH2NLA,
NPIPB3, NQO1, NR2F1, NUMA1, OPHN1, OPN3, OSBPL3, OXTR, PAEP, PALLD, PARD3, PCP4, PCYOX1, PDZD8, PERP, PHIP, PHLDA1, PIEZO1, PIK3R1, PILRB, PIM1, PLAC8, PLAT, PLPP3, PLXNC1,
PLXND1, PON3, PYCARD, RAB11FIP2, RAB38, REEP1, RETREG1, RFTN1, RGS1, RGS5, RHOBTB3, RIMS2, RNF43, RNPEP, RPP38, RPS4Y1, RRBP1, RSRP1, RTN2, SCD5, SCGB1A1, SEC31B, SEMA3C, SLC38A10, SLC39A8,
SLC44A4, SLC47A1, SLC4A2, SLIT2, SMTN, SNAP25, SOD3, SPEN, SPRY4, SRC, SST, STAT6, STC1, STIMATE, STUB1, TACC1, TARBP1, TBC1D9B, TCIRG1, TCTA, TGFBI, TIMP1, TMEM255A, TMEM63A, TNFRSF17,
TNNT1, TNS3, TPM2, TPM4, TSPOAP1, TXNIP, UCP2, UPK3B, USP7, VAMP1, VEGFA, WNT5B, WSB1, ZBED2, ZBTB38, ZDHHC4, ZEB1, ZKSCAN1, ZNF12, ZNF692, ZNF91

Set: Indoximod
